# demeclocycline-3404

Organism: Homo sapiens
Source: Harmonizome dataset CMAP Signatures of Differentially Expressed Genes for Small Molecules
Set type: small molecule perturbation
Association: gene-small molecule associations by differential expression of gene following small molecule perturbation
Measurement: gene expression by microarray

Increased expression (99):
- ABCA7 (ATP binding cassette subfamily A member 7)
- ADM (adrenomedullin)
- AFAP1 (actin filament associated protein 1)
- AMPD1 (adenosine monophosphate deaminase 1)
- APBB2 (amyloid beta precursor protein binding family B member 2)
- APOC1 (apolipoprotein C1)
- ARHGDIA (Rho GDP dissociation inhibitor alpha)
- ARHGEF12 (Rho guanine nucleotide exchange factor 12)
- ATP7A (ATPase copper transporting alpha)
- BRAP (BRCA1 associated protein)
- BTRC (beta-transducin repeat containing E3 ubiquitin protein ligase)
- C19orf73 (chromosome 19 open reading frame 73)
- C1orf56 (chromosome 1 open reading frame 56)
- CALM1 (calmodulin 1)
- CCPG1 (cell cycle progression 1)
- CD22 (CD22 molecule)
- CD34 (CD34 molecule)
- CD44 (CD44 molecule (IN blood group))
- CLSTN2 (calsyntenin 2)
- CPNE7 (copine 7)
- DENND2B (DENN domain containing 2B)
- DOCK5 (dedicator of cytokinesis 5)
- DUSP1 (dual specificity phosphatase 1)
- EIF1 (eukaryotic translation initiation factor 1)
- EPOR (erythropoietin receptor)
- EXPH5 (exophilin 5)
- FCMR (Fc mu receptor)
- FDPS (farnesyl diphosphate synthase)
- FHL1 (four and a half LIM domains 1)
- GAD1 (glutamate decarboxylase 1)
- GPATCH3 (G-patch domain containing 3)
- H4C4 (H4 clustered histone 4)
- HBS1L (HBS1 like translational GTPase)
- HIPK2 (homeodomain interacting protein kinase 2)
- IGFBP5 (insulin like growth factor binding protein 5)
- IPO9 (importin 9)
- KATNB1 (katanin regulatory subunit B1)
- KAZALD1 (Kazal type serine peptidase inhibitor domain 1)
- KHSRP (KH-type splicing regulatory protein)
- KITLG (KIT ligand)
- LEPR (leptin receptor)
- LIMCH1 (LIM and calponin homology domains 1)
- LMF2 (lipase maturation factor 2)
- LUZP1 (leucine zipper protein 1)
- MAGEA3 (MAGE family member A3)
- MAPK8IP2 (mitogen-activated protein kinase 8 interacting protein 2)
- MBNL3 (muscleblind like splicing regulator 3)
- MCM3AP (minichromosome maintenance complex component 3 associated protein)
- NADK (NAD kinase)
- NDRG2 (NDRG family member 2)
- NEDD9 (neural precursor cell expressed, developmentally down-regulated 9)
- NFATC1 (nuclear factor of activated T cells 1)
- NPIPB3 (nuclear pore complex interacting protein family member B3)
- NR4A1 (nuclear receptor subfamily 4 group A member 1)
- PDE8B (phosphodiesterase 8B)
- PER3 (period circadian regulator 3)
- PHLDB1 (pleckstrin homology like domain family B member 1)
- PIGC (phosphatidylinositol glycan anchor biosynthesis class C)
- PLAGL1 (PLAG1 like zinc finger 1)
- PLPP3 (phospholipid phosphatase 3)
- PPFIA3 (PPFI scaffold protein A3)
- PTPRA (protein tyrosine phosphatase receptor type A)
- RAB3D (RAB3D, member RAS oncogene family)
- RFXAP (regulatory factor X associated protein)
- RNF43 (ring finger protein 43)
- RPS6KA5 (ribosomal protein S6 kinase A5)
- RSPH14 (radial spoke head 14 homolog)
- SCHIP1 (schwannomin interacting protein 1)
- SEC14L2 (SEC14 like lipid binding 2)
- SECTM1 (secreted and transmembrane 1)
- SHANK2 (SH3 and multiple ankyrin repeat domains 2)
- SIPA1L3 (signal induced proliferation associated 1 like 3)
- SLC25A21 (solute carrier family 25 member 21)
- SLC35E2A (solute carrier family 35 member E2A (pseudogene))
- SPACA9 (sperm acrosome associated 9)
- SPART (spartin)
- TADA2A (transcriptional adaptor 2A)
- TBX19 (T-box transcription factor 19)
- TBX6 (T-box transcription factor 6)
- TFPI2 (tissue factor pathway inhibitor 2)
- TLR2 (toll like receptor 2)
- TSC22D4 (TSC22 domain family member 4)
- TTC28 (tetratricopeptide repeat domain 28)
- TTLL3 (tubulin tyrosine ligase like 3)
- UBE2I (ubiquitin conjugating enzyme E2 I)
- UPK3B (uroplakin 3B)
- USB1 (U6 snRNA biogenesis phosphodiesterase 1)
- UTRN (utrophin)
- VGF (VGF nerve growth factor inducible)
- VPS50 (VPS50 subunit of EARP/GARPII complex)
- XAF1 (XIAP associated factor 1)
- YIF1B (Yip1 interacting factor homolog B, membrane trafficking protein)
- YY2 (YY2 transcription factor)
- ZMAT5 (zinc finger matrin-type 5)
- ZMIZ2 (zinc finger MIZ-type containing 2)
- ZNF329 (zinc finger protein 329)
- ZNF423 (zinc finger protein 423)
- ZNF646 (zinc finger protein 646)
- ZXDB (zinc finger X-linked duplicated B)

Decreased expression (96):
- LIN7A (lin-7 cell polarity scaffold A)
- KRT13 (keratin 13)
- ZNF652 (zinc finger protein 652)
- AP4M1 (adaptor related protein complex 4 subunit mu 1)
- PTK6 (protein tyrosine kinase 6)
- GPHN (gephyrin)
- ERCC4 (ERCC excision repair 4, endonuclease catalytic subunit)
- TEDC2 (tubulin epsilon and delta complex 2)
- MTMR12 (myotubularin related protein 12)
- SMG1 (SMG1 nonsense mediated mRNA decay associated PI3K related kinase)
- CHST7 (carbohydrate sulfotransferase 7)
- CEP131 (centrosomal protein 131)
- ATAD5 (ATPase family AAA domain containing 5)
- DNAJC22 (DnaJ heat shock protein family (Hsp40) member C22)
- H1-3 (H1.3 linker histone, cluster member)
- ANKZF1 (ankyrin repeat and zinc finger peptidyl tRNA hydrolase 1)
- NABP2 (nucleic acid binding protein 2)
- UBQLN4 (ubiquilin 4)
- CTDNEP1 (CTD nuclear envelope phosphatase 1)
- PSME3IP1 (proteasome activator subunit 3 interacting protein 1)
- CHST11 (carbohydrate sulfotransferase 11)
- TNS2 (tensin 2)
- SLC47A1 (solute carrier family 47 member 1)
- CAPG (capping actin protein, gelsolin like)
- CIRSR (corepressor of RBPJ and splicing regulator)
- TMEM254 (transmembrane protein 254)
- RRP9 (ribosomal RNA processing 9, U3 small nucleolar RNA binding protein)
- EPB41L5 (erythrocyte membrane protein band 4.1 like 5)
- GTF2H3 (general transcription factor IIH subunit 3)
- TIMM50 (translocase of inner mitochondrial membrane 50)
- TRMT2A (tRNA methyltransferase 2A)
- ABLIM3 (actin binding LIM protein family member 3)
- FANCE (FA complementation group E)
- SAV1 (salvador family WW domain containing protein 1)
- PTPN13 (protein tyrosine phosphatase non-receptor type 13)
- FOXRED2 (FAD dependent oxidoreductase domain containing 2)
- CINP (cyclin dependent kinase 2 interacting protein)
- CNP (2',3'-cyclic nucleotide 3' phosphodiesterase)
- TRPC4AP (transient receptor potential cation channel subfamily C member 4 associated protein)
- SPATA2L (spermatogenesis associated 2 like)
- FAAP24 (FA core complex associated protein 24)
- TRAIP (TRAF interacting protein)
- RGP1 (RGP1 partner of RAB6A GEF complex)
- FBXL12 (F-box and leucine rich repeat protein 12)
- ZNF134 (zinc finger protein 134)
- HELZ (helicase with zinc finger)
- RPGR (retinitis pigmentosa GTPase regulator)
- BCL9 (BCL9 transcription coactivator)
- EDC4 (enhancer of mRNA decapping 4)
- LZTR1 (leucine zipper like post translational regulator 1)
- ITPKC (inositol-trisphosphate 3-kinase C)
- SKA1 (spindle and kinetochore associated complex subunit 1)
- MAPK12 (mitogen-activated protein kinase 12)
- FBXL2 (F-box and leucine rich repeat protein 2)
- LRIG1 (leucine rich repeats and immunoglobulin like domains 1)
- CFD (complement factor D)
- SLC29A2 (solute carrier family 29 member 2)
- BCL11B (BCL11 transcription factor B)
- ZNF408 (zinc finger protein 408)
- MTMR11 (myotubularin related protein 11)
- RPS6KB2 (ribosomal protein S6 kinase B2)
- SNORA21 (small nucleolar RNA, H/ACA box 21)
- RPRD2 (regulation of nuclear pre-mRNA domain containing 2)
- WDR76 (WD repeat domain 76)
- TTC9 (tetratricopeptide repeat domain 9)
- GALK1 (galactokinase 1)
- CLASRP (CLK4 associating serine/arginine rich protein)
- BICRA (BRD4 interacting chromatin remodeling complex associated protein)
- KREMEN2 (kringle containing transmembrane protein 2)
- RPS6KA4 (ribosomal protein S6 kinase A4)
- HOOK1 (hook microtubule tethering protein 1)
- ZNF623 (zinc finger protein 623)
- ATP13A2 (ATPase cation transporting 13A2)
- DNM1 (dynamin 1)
- CHST10 (carbohydrate sulfotransferase 10)
- RNF126P1 (ring finger protein 126 pseudogene 1)
- ZNF862 (zinc finger protein 862)
- TMUB2 (transmembrane and ubiquitin like domain containing 2)
- NT5DC3 (5'-nucleotidase domain containing 3)
- NFE2L3 (NFE2 like bZIP transcription factor 3)
- RNASEL (ribonuclease L)
- B4GALT2 (beta-1,4-galactosyltransferase 2)
- ZNF189 (zinc finger protein 189)
- ADRA2C (adrenoceptor alpha 2C)
- IGSF1 (immunoglobulin superfamily member 1)
- GUSBP3 (GUSB pseudogene 3)
- ZNF365 (zinc finger protein 365)
- ALAS1 (5'-aminolevulinate synthase 1)
- TESK1 (testis associated actin remodelling kinase 1)
- DHX35 (DEAH-box helicase 35)
- SSR3 (signal sequence receptor subunit 3)
- RPL13P5 (ribosomal protein L13 pseudogene 5)
- XRCC2 (X-ray repair cross complementing 2)
- CSPP1 (centrosome and spindle pole associated protein 1)
- GINS4 (GINS complex subunit 4)
- B4GALNT1 (beta-1,4-N-acetyl-galactosaminyltransferase 1)
